Organism: Mus musculus
Source: Enrichr library Gene Perturbations from GEO
Set type: genes differentially expressed after knockdown, knockout, mutation or overexpression of the named gene
Resource: http://www.ncbi.nlm.nih.gov/geo/

Up-regulated or higher (246):
1700018M17Rik, Galr3, 2810405F15Rik, Naprt, Ca1, 5330417H12Rik, 4930594C11Rik, Flvcr2, Kctd12b, 1700034P13Rik, Fut7, Gm17227, Rlim, Cd209d, Slc6a4, B9d1os, Myo1h, Odad2, Gja1, AU022255, Sval2, GM19831, Esr2, Apoc2, Serpinb2,
Gm9899, Lcn3, Fam3d, Klhdc8b, 2610035F20Rik, Pom121l12, Creb5, 9430085M18Rik, Prom1, AU022121, Mettl4-ps1, B930093H17Rik, Slc38a5, 1700017L05Rik, Il2rg, Lgi4, Rnf222, 4921509J17Rik, Trh, Agr3, Uchl4, Cyp2s1, Optn, Fscn1, Sgce,
Ido1, E130014H10Rik, Fgf20, Txk, Pdzrn4, C87499, Ftx, Acnat2, Egfl8, Enox1, 1700099I09Rik, Gm6658, Ang, Prb1b, Ces3b, Snai1, Alox12b, Fgfbp1, A230038B01Rik, 2210402A03Rik, Cd99, 4933415A04Rik, A930041H05Rik, Wmp, 4933431J24Rik,
Stpg4, D9Ertd26e, D530037H12Rik, Epha8, 1700024P12Rik, 9430025N12Rik, AU022479, Gm15848, C1ql2, 2810471M01Rik, Ldlrad3, Vmn1r56, 6330582A15Rik, Gpr101, Hoxb13, C86345, Cd209c, D3Ertd258e, Vmn2r129, Mpeg1, 1700018F24Rik, D8Ertd107e, Stmn4, 1110006E14RIK, 4930417H01Rik,
Bcas1os2, Snx24, 4930402K13Rik, Adamts8, 4921508M14Rik, 6030451C04Rik, Spta1, Myb, Gm10997, AI662175, 4921524L21Rik, Meis2, Fam221b, F7, 1600025M17Rik, Adgrb2, Arrb1, Xkr6, Pitx2, Retnla, Ccnb3, Galnt9, Cd207, D7Ertd558e, D15Ertd30e,
BC026600, Dnmt3b, GM19818, Pi4k2b, 1700065I16Rik, Lemd1, 9530001P21Rik, Tnnt1, Pglyrp1, C79607, Krtap3-3, C79246, Sdsl, Cd24a, 1700063J08Rik, Tmem207, AY074887, C030041B07Rik, Krt35, Slc44a3, Zeb1os1, Cfhr4, D15Ertd492e, 4930593A02Rik, Dnmt3l,
Robo3, Eras, Porcn, Gm16867, 4933430A20Rik, D4Ertd264e, Gpr6, 4933407G14Rik, Ces1f, Pou3f2, Dmgdh, Arl4c, Nt5e, 2310039F13Rik, Il31, D130051D11Rik, Gm16233, BC037039, Ccdc89, 4930537H20Rik, Pirt, Prox2, Isl2, Hhipl2, Aire,
Esrp1, Platr22, AU021128, B830012L14Rik, Gm6150, LOC102631739, Akr1c18, 4933439N14Rik, Gpr179, Mucl2, Gprc5a, 4930453L07Rik, Oc90, Cst8, Treh, 4632433K11Rik, 5530402H23Rik, AA517864, Mbnl3, Gm21953, Esx1, Sox11, Adamtsl2, Zfhx3, Krtap6-3,
Krtap9-20, Crym, Gm12758, Ct55, Clca4c-ps, Trim67, Vmn1r44, Tlr8, 4930442G10Rik, Basp1, Lmntd1, Astn2, Ugdh, Prdm14, C030045M22Rik, Slitrk5, Mfap2, Adam26a, Clec2m, Slc7a15, B130055M24Rik, Sv2c, Cfh, Tulp2, Pdk1,
Klrb1a, Ugt2a3, Slc1a3, Dok2, 9130007G19Rik, Mapk4, Fgf16, 4933417O13Rik, Ly6h, Maml2, Lpar4, 4930420G21Rik, Cfap161, Rassf9, Pcdhb9, Pou5f2, Gata3, Ankrd55, 1700025H01Rik, Sctr, D10Ertd761e

Down-regulated or lower (354):
0610006L08Rik, 1010001I08RIK, 1700009N14Rik, 1700010D01Rik, 1700036A12Rik, 1700049J03Rik, 1700084F23Rik, 1810062O18Rik, 2300002M23Rik, 2410024N13Rik, 2610317O13Rik, 2810004I08Rik, 2810405F17Rik, 3110040M04Rik, 4930455J16Rik, 4930524C18Rik, 4930542N06Rik, 4930564D02Rik, 4930565D16Rik, 4930569F06Rik, 4930591A17Rik, 4931431C16Rik, 4932441P12Rik, 4933406P04Rik, 4933416M06Rik,
4933424G06Rik, 4933427I22Rik, 8030474K03Rik, 9430040K09Rik, A130009E19Rik, A630039O03Rik, A730082K24Rik, AA517545, AA619741, Aard, Acbd7, Accsl, Acsf2, Adh1, Adprhl1, Adss1, Adtrp, AF067061, Agxt, AI594671, Ak7, Akr1c6, Aldh1a3, Aldh3a1, Alyreffm10,
Ampd3, Amph, Ank2, Ankrd34b, Ano4, Apcs, Apoc4, AU015892, AU022052, AU022138, AU022166, B230303A05Rik, BC080696, Bcl3, Best1, Birc7, Bst1, Btbd18, C130075A20Rik, C1qtnf6, C230040D14, C78148, C79798, C80719, C8b,
Cabp7, Calml4, Capns2, Ccer1, Ccl12, Ccnb1ip1, Ccr3, Cd163, Cd2, Cd3d, Cd3g, Cd52, Cdhr1, Ceacam13, Cela2a, Chi3l1, Chrm3, Cilp2, Clip2, Cmbl, Col15a1, Cryba4, Cstad, Ctrb1, Cyct,
Cyp2c29, Cypt1, D1Pas1, D430019H16Rik, D5Ertd422e, D5Ertd525e, D8Ertd268e, Dazl, Dclk3, Dlx6, Dlx6os2, Dmrtc1c2, Dnah12, Dnajc5g, Dner, Dppa3, Dpys, Dspp, Dzank1, E130112N10Rik, E230006M18Rik, E330013P04Rik, E330020D12Rik, Efhc2, Efhd1,
Ehhadh, Eif1ad6, Eif1ad8, Elapor2, Elobl, Epb42, Ephx4, Epx, Eva1a, Fabp6, Fam167a, Fam178b, Fam219aos, Fam25a, Fancd2os, Fbxw14, Fermt3, Fgg, Fkbp6, Fn3krp, Foxl2os, Frat1, Frat2, Fthl17-ps1, Fxyd2,
Fxyd6, Gad1, Galnt14, Gfpt2, Gimap5, Gldc, Gm13043, Gm15085, Gm15663, Gm19434, Gm19723, Gm21283, Gm36856, Gm4354, Gm4850, Gm9861, Gpat2, Gpr143, Gpr27, Gpx2, Gpx6, Gsc, Gsg1l, Gsta2, H1f9,
H2-Eb1, H2-Q10, Hes7, Hesx1, Hormad1, Hormad2, Hrnr, Hsh2d, Htra1, Il6, Itpka, Kcnk1, Kctd16, Kera, Kif12, Klk1, Klk1b1, Klk1b8, Klk8, Kng1, Krt26, Lama1, Lelp1, Lipc, Liph,
LOC100503966, LOC552873, LOC552908, Lrrc15, Ly6k, Magec2, Mal, Mcpt-ps1, Mirlet7b, Mlana, Mmp3, Mmrn2, Mos, Mpped1, Mras, Msln, Mag, Mx2, Myf6, Myh8, Nalcn, Nefm, Neu3, Nfam1, Nherf4,
Nkx6-3, Nmu, Notum, Nppb, Nxf3, Obox6, Ocln, Oit3, Olfml2a, OLFR64, Oprd1, Osm, Pabpn1l, Padi3, Patl2, Pdcl2, Pdlim4, Phf11d, Phgr1, Pim1, Pkp1, Plekhm3, Pnma5, Ppfia4, Ppp1r1b,
Pramel13os, Pramel61, Pramel7, Pramex1, Prl3c1, Prl5a1, Prm3, Prmt8, Prr30, Pzp2, Rapsn, Rasa4, Rgcc, Rhbdl3, Rhox13, Rhox2a, Rhox5, Rhox6, Rhox9, Rnd1, Rnf17, Rpl39l, Rpl7-ps8, S100a1, S100a13,
S1pr5, Sele, Serpinb1b, Serpinb6c, Sh3tc2, Slc11a1, Slc1a1, Slc25a31, Slc27a2, Slc38a4, Slc4a5, Slc6a13, Slc7a8, Slco6b1, Slfn8, Slfn9, Smc1b, Smtnl1, Sohlh2, Sprr1b, Srgn, Stag3, Stard8, Stfa3, Stra8,
Sult1b1, Sult1e1, Susd1, Tac2, Tcl1, Tcstv1a, Tcstv2c, Tectb, Tek, Terb2, Tesc, Tex24, Tex52, Tgtp1, Them6, Thpo, Timm8a2, Tmem163, Tmem181a, Tmem40, Tmem61, Tmprss15, Tnfsf11, Tnni1, Tnni3,
Traip, Trim54, Trpm1, Trpm8, Tspan15, Ttc9b, Ttpa, Tunar, Ubtfl1, Uchl1, Ucn3, Ufsp2, Uggt2, Vax2, Veph1, Vwf, Was, Wfdc17, Xlr3b, Xlr4b, Xlr4c, Xlr5a, Zap70, Zc3h8, Zfp229,
Zfp593os, Zfp775, Zfp957, Zscan4a

Gene list: Prdm14 KO mouse GSE42580 sample 1714
Study: GSE42580
